CHKB
Homo sapiens, Enrichr library LINCS L1000 CRISPR KO Consensus Sigs

Set type: genes differentially expressed after knockdown, knockout, mutation or overexpression of the named gene
Resource: https://maayanlab.cloud/sigcom-lincs/#/Download

Up-regulated or higher (243):
ABHD10, ACAT1, ACSM3, ADD3, ADIRF, AGPAT5, AHSP, AKAP7, AKR7A2, AKR7A3, AMD1, ANKRD46, ANP32A, ANPEP, APIP, ARFGAP3, ARIH1, ARL3, ARL6IP1, ARMCX2, ASB13, ASH2L, ASRGL1, ATG5, B3GALNT1,
B3GNT2, BCL11A, BIRC5, BLM, BPGM, CA12, CA2, CAPRIN1, CCDC92, CCNA2, CCNB2, CCRL2, CDC20, CDC42, CDC7, CDCA3, CDCA4, CDKN1B, CHSY1, CIT, COG2, COL2A1, COMMD8, COPS4, CPB1,
CRYM, CTNNAL1, CTSZ, CXCL12, DAZAP2, DCK, DCXR, DERA, DET1, DHDDS, DLGAP5, EFHD1, ELOVL6, ELP4, EMX2, ERLIN2, EXPH5, FEZ1, FOXC1, FXYD2, G3BP2, GAD1, GALC, GATM, GBA3,
GCLC, GCLM, GMNN, GNAQ, GTPBP8, HADH, HAT1, HDDC2, HMBS, HMGB2, HMGB3, HMGN4, HOXA5, HPF1, HS2ST1, HS3ST1, HSPA13, IDH2, ILF2, IMPA2, INSIG1, ISCA1, ISOC1, ITGAE, IVNS1ABP,
KIF20A, KLF1, KRAS, KRT19, LIN7C, LMNB1, LMO4, LPL, LSM2, LSM6, LTBP1, LYPLA1, LYZ, MAD2L1, MAN1A2, MAP2K6, MCM6, MDFIC, MECOM, MFHAS1, MGP, MPP1, MRTFB, MSH2, MT1E,
MT1M, MTMR2, MXRA8, MYBL1, MYCN, NCAPD3, NDRG2, NEFH, NEIL3, NEK2, NIPSNAP2, NPM3, NPR3, NRIP3, NTS, NUCKS1, NUDT11, NXT1, OIP5, OLFML3, PAK1IP1, PARP2, PBK, PBX1, PCYOX1,
PDGFC, PDSS1, PENK, PID1, PLAC8, PLCB1, PLIN2, PLPBP, PLPP3, POLB, POLE2, POLE3, POLR3B, POP4, POSTN, PPM1H, PPP1R3C, PPP3CB, PRC1, PRDX2, PRIM1, PRKAG2, PRKRA, PUDP, PXMP2,
RAD23B, RAD54B, RBBP8, RCN2, RGCC, RHOT1, RNPS1, RPA3, RPIA, RXRA, RXYLT1, S1PR1, SCRG1, SEH1L, SEMA4C, SEPHS1, SERPINE2, SERPINI1, SLC26A2, SLC37A4, SLC39A8, SLC3A1, SLC47A1, SLC4A1, SLC4A4,
SMAD6, SMC1A, SNCA, SNX10, SRC, SRGN, SRRM1, SRSF3, SSX2IP, STEAP1, SUB1, TAL1, TBC1D31, TENT5C, TEX30, TGOLN2, THAP10, THAP12, THYN1, TMED2, TMEM14B, TMEM38B, TMPO, TMT1A, TOR1A,
TRIP13, TRMT5, TSPAN12, TSPAN7, TST, TTC19, TXNDC9, UAP1, UNG, VDAC3, VPS28, XK, XPO7, XYLT1, ZIC1, ZNF22, ZNF32, ZNF423

Down-regulated or lower (242):
OASL, RBM26, UCP2, ATF3, CDKN1A, HERC6, CDIPT, GBP2, ETFB, ZBED2, CADM1, HSPB1, EGR3, TRIM29, EPHA2, CCDC86, CP, IFIT1, ECM1, HTR2B, COL10A1, SWAP70, PERP, TBL1X, DSG1,
GOLGA8H, FAM50A, ISG20, SLC67A1, EGR2, RPS27L, LGALS3BP, ARPC1B, KRT81, TBX3, C1R, GRN, IL13RA2, TNFRSF10B, TCL1A, PDLIM5, LIF, HSPA1A, OSBPL10, CALML5, FSTL3, PHLDA3, HSPH1, ATP6V0E1, SLC75A1,
MTUS1, SQSTM1, USP47, DNAJA1, MALT1, LY96, F2RL1, KRT17, NPIPA1, ABCA12, TUBB2B, LRRFIP1, MVP, MTA1, MAFB, POU2AF1, PFKP, IL32, MAGEA6, TPP1, TNNC1, FLNA, ANKRD11, ASS1, PLXNB2,
ZMYND8, CXCL2, MMP3, IRF7, OAS1, PDLIM1, CHIC2, SLC2A6, CXCL11, PARP12, NPIPB3, LYST, GEM, CLEC2B, SAMD4A, TLE5, C3, PLAU, TFAP2C, HSPB8, IL1RN, JMJD6, MITF, CST1, SULT1C2,
LAMB3, POLD4, PRKCSH, MINK1, GOLGA8A, MID1, CTSL, TFPI2, SLC39A14, ISG15, RRAGD, SLPI, AREG, CCL21, RSAD2, ATOX1, RFTN1, MXRA5, CTSA, PAEP, FOSL1, TRIM22, CXCL13, LPIN1, SGCE,
GNAS, S100P, GPNMB, BMP2, INHBB, PXDN, RBCK1, EGR1, CLCA2, FOXO1, THBS2, GADD45A, SERPINB2, CD55, ARHGEF18, OAS3, PLS3, EIF5A, RABEP2, PLAAT3, IFI44, PGGHG, C1S, PMP22, S100A7,
ACTN1, IL6R, STX16, BEX3, PEG10, TRIP6, MAGEA3, PIGG, KLK5, DNAJC2, SP110, CXADR, KLHL41, FGB, GULP1, CCL19, RGS2, KRT7, IFI27, SERPINB5, BIK, SCAF4, GDF15, CD37, SIK1,
LAPTM4B, IFIT3, IFI44L, PNMA2, KLK10, COCH, ZC3H12A, SAMD9, TIPARP, SCPEP1, AKAP12, CXCL8, SLCO4A1, CTSK, CYFIP2, COL7A1, PHLDA2, SLC7A5, SNAI2, CBX4, IL11, HMGCS1, CCN1, CFB, SPON2,
ABLIM1, KLF6, ARID4B, AMIGO2, CLTB, F5, ZNF91, L1CAM, FILIP1L, TCIM, ENAH, STC1, HSPA6, SPR, RBPMS, P4HA2, ZYX, NKX2-1, ADGRG1, IFRD1, HSD17B2, CXCL10, DMTF1, GAB2, TNNT1,
AIM2, MX1, TGFBI, XAF1, PAX5, ALCAM, TIMM9, IFIT2, TNFAIP2, PLXNC1, HELZ, VGLL4, TENT5A, TNIP1, SETD5, ITGA3, PILRB
